CB-02-XL81_0.01uM
Homo sapiens, Harmonizome dataset NIBR DRUG-seq U2OS MoA Box Gene Expression Profiles

Dose=0.01uM, Deoxypodophyllotoxin, Cyclooxygenase-2 Inhibitors;Angiogenesis Inhibitors;Non-Steroidal Antiinflammatory Drugs targeting CASP3, PTGS2 (Novartis, 345501)

Link: https://pubchem.ncbi.nlm.nih.gov/compound/345501
Set type: drug perturbation
Association: gene-drug perturbation associations by differential expression of gene following drug perturbation
Measurement: gene expression by RNA-seq

Increased expression (382):
MT2A TAGLN ATP6V0B SDC4 TIMP1 HRNR UPP1 TGM2 SMAGP CSRP1 RHOC LINC02762 PLAUR CDC20 KRT17 KISS1 PHLDA2 RPS19BP1 CCL3 KIFC3 TRPM2 KRTAP2-3 PDLIM4 ZNF593 TOMM40
HSPA8 ARFGAP1 MAP2K3 MRPS34 RHOF HMGA1 BCL2A1 RANGAP1 EIF4EBP1 COTL1 ARPC4-TTLL3 PFDN2 INSL4 DHX37 SSR3 TIMM13 CD63 CLMB PFN1 SPHK1 EFHD2 PCSK7 EPHA2 HGS IL11
SEMA7A CIAO2B MAPKAPK3 MAPKAPK2 MYL9 ZYX ACTG1 FOXD1 KRT18 TSPO IL24 PPIF SYNGR2 ID3 TMEM147 FBXW5 MT1E WDR1 MRPL52 TM4SF1 GADD45GIP1 SYTL3 ITPA ETV4 NOP16
MAP7D1 RACK1 RPL8 MLF2 CD44 RNF145 IFRD2 EXOSC4 DLGAP4 IMP4 RPSA MFSD2B PRELID1 DVL1 PIM3 NME1 B4GALT2 MRPS2 BIRC5 CTTN CDC42EP1 PPP1R14B PPY TRABD PSMG3
RPS2 EXT1 UBALD2 SLC52A2 POTEF IMPDH1 IRAK1 EXTL3 ATAD3B PHC2 TXNL4A C11orf24 OSBP2 AUP1 SLC27A4 LRRC59 KRT34 CCNB1 KLF16 TMBIM6 PES1 CLIC1 FOSL1 RPL37 SLC7A5
CIB1 CAPN2 ATG101 HBEGF AVPI1 GUK1 SNU13 DAPK3 DCTPP1 ARC VGF IL18 QSOX1 CSNK1E PPM1F TOMM34 KCNN4 SPNS1 SLC19A1 EIF6 B4GALT3 MRPL12 UBE2M ACTG2 TIMM50
UBTD1 LTBR RNF126 TRAF4 FAU PLOD3 SH3GL1 RELB RPL38 LSM7 LRRC8A PSMB3 WDR46 IL32 TPD52L2 SHISA5 TRIB3 PIEZO1 SEC61A1 MCL1 RPL35 ESM1 ANTXR2 LDHA NR4A3
POMGNT1 OCIAD2 DGKD RRP1B CTPS1 ZNF598 STK40 AMPD2 AEN ITGA5 GSTP1 NLRP3 ATF4 IPO4 PYCR1 FOSB MTLN PPP1R18 NFKBIE RRP12 ZNHIT1 C5orf46 JMJD6 ITGA3 MTCH1
NHP2 PISD YRDC POLR3H TPI1 PTPN7 LSM10 NOL6 POLR1D PLPP2 SH2D5 RPL31 TOX4 EEF1AKMT4 SCYL1 TNIP1 USB1 SRMS CAMK2N1 HDGF AGO2 LAMB3 BAK1 YDJC WDR77
WDR43 SERTAD1 ALPL MOB3A EMILIN2 DNMBP CD59 COMMD5 ADRM1 PPAN-P2RY11 POLR2C LAMTOR1 NPM3 GRAMD1B TMBIM1 PPP1R16A NELFB IL6 RPL30 PSMD2 PTPRF HMOX2 CD274 GSTO1 NUDC
RPLP1 CCL4 MAFF PTRH2 NIBAN2 EVA1A BCS1L PSMG4 DHX30 PLAU NEDD4L NPPB SELENOM MGLL TEAD4 GPR3 SPOCD1 ARPC1B FGF1 EIF3B KCNMA1 SH3BGRL3 WDR74 SLC39A13 SLC5A6
MLKL ENTPD6 YIF1A FLNA GIT1 GDF15 SLC66A2 MMP9 PLK1 TRAF1 RPP21 ROBO4 POLR2F DUSP2 TAC4 ABHD2 MAGOHB ELOA HPCAL1 GLRX FRMD6 MYDGF PWWP2B TNFAIP3 HSP90AB1
ZFYVE27 PHB2 SLC35C1 MCRIP1 PI4KB REXO2 CORO7-PAM16 VASP PLEC NOC2L MAP1S EIF3G NFKB2 CLUH SLC25A19 ARHGAP22 CMTM3 NPDC1 FASTKD4 CSRNP1 SERP1 ATP5F1E NSMF TAPBP PUF60
DCDC2C HOOK2 GDPD5 PPP3CA TOMM5 FARSA GRWD1 PUS1 KRT15 SSBP4 MZT2A DPH2 NDUFB9 EBNA1BP2 NRIP3 AXIN1 PLEKHM2 RUVBL2 TNFRSF10B DNTTIP1 NF2 CDH4 SGTA MICALL1 GLIPR1
BCL2L1 SLC25A39 SCG5 RUNX1 PLOD1 GRK6 IER3 DUS1L CFAP46 AREG THBS1 PLEKHB2 UCK2 LRFN4 RPLP2 KCNH8 ANXA3 MRPL21 NR4A1 CATSPER1 WTIP TRAP1 CYSTM1 SAA2 XAGE1A
MRPL4 CNPY2 CCNI ABL2 ELOF1 SZRD1 SLC25A22

Decreased expression (314):
TUBB, DHRS2, EDN2, TMSB4X, MAGED1, BMP4, HSD17B4, RRM2, TMEM37, TUBB4B, MXD3, FOXS1, TUBA1B, TUBA3C, LOXL4, SCX, CPA4, SSC4D, TUBA1A, SYNPO, GADD45B, CARHSP1, TUBA1C, CXCL14, MFAP2,
TPM1, TUBB2B, WNT11, C1orf198, HSPA1A, SLC12A7, LAMA5, ACKR3, SMIM29, PDXK, MCM6, FZD2, WNT6, CALM2, BEX3, TNNI3, PLCXD1, GABARAP, RNF187, CENPM, PCLAF, AKIP1, STMN1, JUND, MDK,
MOV10, COL16A1, AHNAK2, C1QTNF2, DDB2, GSTM4, CSDC2, SERPINH1, COL1A1, ZKSCAN2, TRIM16, MMP24, SMAD6, HAPLN1, LRRN1, MCM3, PLCD1, UCP2, APOBEC3B, PMEPA1, CDKN1C, FOXO6, GSN, MAB21L4, C19orf81,
AP1M2, GINS2, UBC, UBE2C, KANK2, TUBA4A, LMCD1, OLFML3, PAQR4, CTSL, GNAS, MCM5, ROGDI, RBP1, NIPSNAP1, HRCT1, PCLO, CDCA3, MAGED4B, NINJ1, CXXC5, RASSF4, MELK, MARCKSL1, TNNT2,
SAC3D1, PHPT1, ABLIM1, MCM7, SREBF1, ANXA8L1, FAM111A, HNRNPD, ZNF740, GAS6, ADGRG1, CLDN4, NOTCH3, TUBG1, PTMA, RAB7B, ARHGEF40, RASA4B, POLA2, GPC1, SNRPN, TK1, TRIR, HR, KRT80,
CLU, CACFD1, PODNL1, NPPC, TNNT1, SPACA6, FXYD6-FXYD2, IDH2, TRIM5, ANKRD2, TP73, CD70, TNRC6B, CNPY4, SOCS1, PHLDB1, TP53I11, CRABP2, HNRNPM, MAGED2, DYSF, CBX4, MUSK, SNRPA, CDC45,
HSPB1, CCDC24, ARL4C, DPYSL3, TCF19, PIDD1, IMPA2, NXN, CLPTM1L, EEF1A1, ALDH3B1, WBP1, CCHCR1, LPCAT3, NME3, NAP1L1, TIAM2, RARRES2, SEMA3B, JADE1, CNFN, C1QTNF12, ID1, DEPP1, ARSI,
TGM1, TCEAL2, SOX18, SCD, DSN1, F2R, ASS1, UBL4A, VPS72, ALOX5, KREMEN2, CLDND2, CDK5R2, ANAPC11, SLC22A17, HES6, WFS1, HMGB2, SSBP3, TMEM200C, IP6K2, HPS4, CBX2, NDUFS2, METAP1,
FEN1, QPRT, S100A10, ZDHHC12, SVIP, SLC25A1, ZNF580, FTL, KCNH2, MTA3, TCP11L1, WDR76, ASF1B, SEMA3F, TREX1, TELO2, EHD2, HDAC5, DNAJC1, KPNB1, HNRNPA2B1, S100A4, FOLR2, SENP1, PKIB,
CYB5A, CIRBP, CDC42EP3, AK5, DHRS11, CDKN2C, PLAC8, FBXO44, CLIP3, NRM, ANXA2, MAP3K20, TLN1, MISP, RAB11FIP4, NREP, HOXC6, BLVRB, CCDC102A, CRIP2, CHD3, TMPRSS5, HDGFL2, ERG28, ANXA10,
PDLIM1, EMC9, SPARC, EPHB3, PIANP, LSM14B, THRA, BCL7C, XPC, ZNF251, GAMT, FADS2, FDXR, ABHD4, CDA, NOVA2, ADGRB2, HBP1, KCNJ3, ZXDB, TP53I3, DAAM2, AKR1B1, MYL6, ZCCHC24,
KHDRBS1, N4BP1, DUT, CBX5, E2F1, JPT1, E2F2, KRT10, TSPAN31, MPC2, RBM5, SLC33A2, MNT, VASN, KCNMB4, TOP2A, GLIS2, DECR2, DDIT4, TEDC2, PARP2, NONO, PCOLCE, TIMELESS, STEAP3,
PIK3IP1, NEFL, TPGS2, MAGEA8, ISCA2, NDRG3, LOXL1, CHST14, MYH10, SERPINB6, PEX11B, CTSH, ZWINT, NT5C
